Organism: Homo sapiens
Source: Harmonizome dataset LINCS L1000 CMAP Signatures of Differentially Expressed Genes for Small Molecules
Set type: small molecule perturbation
Association: gene-small molecule associations by differential expression of gene following small molecule perturbation
Measurement: gene expression by L1000 assay

Increased expression (131):
1060P11.3, ACBD3, ADM, AREG, ARHGEF2, ARMCX3, ATF3, ATP2B1, BHLHE40, BTG1, C6orf62, CCNB1IP1, CCNG2, CD55, CDK17, CDKN1A, CEBPD, CEMIP, CFLAR, CHAC1, CHN1, CTH, CYP51A1, DDIT3, DDIT4,
DNAJB9, DNAJC6, DUSP4, DUSP5, EDEM1, EIF2AK3, F3, FADS1, FNDC3A, FOSL2, FSCN1, FTH1, GADD45A, GADD45B, GATAD1, GCLC, GFPT1, GOLT1B, GTPBP2, H2BC21, HERPUD1, HES1, HMGCS1, HMOX1, HNRNPDL,
HSP90B1, HSPA13, HSPA6, ICAM1, IER3, IER5, IFRD1, JUN, KLF6, KYNU, LAMC2, LDLR, MAFF, MAP1B, MAP1LC3B, MAPK1IP1L, MARCKS, MIR22HG, MSMO1, MT1X, MTSS1, MYC, N4BP2L2, NFIL3, NFKBIA,
NPC1, NR4A1, NR4A2, NRIP1, NUP58, NUPR1, PCK2, PELI1, PHLDA2, PMAIP1, PPP1R15A, PTP4A1, RABGGTB, RELB, RIOK3, RND3, RPL37A, SDC4, SEC24D, SEC31A, SETD5, SHMT2, SLC16A7, SLC25A36, SLC38A1,
SLC3A2, SLC7A1, SLC7A11, SLC7A5, SMIM7, SPART, SWAP70, TAF1D, TARS1, TBC1D9, TES, TNFAIP3, TNFAIP6, TRIB3, TRIM2, TSC22D3, TUBB2B, TUFT1, TXNRD1, UFM1, UPP1, VEGFA, VEZF1, WAC, WIPI1,
WSB1, YARS1, ZFAND5, ZFP36, ZNF24, ZNF91

Decreased expression (62):
- ASF1B (anti-silencing function 1B histone chaperone)
- ATG3 (autophagy related 3)
- B3GNT1
- CDC45 (cell division cycle 45)
- CDCA4 (cell division cycle associated 4)
- CDK1 (cyclin dependent kinase 1)
- CKLF (chemokine like factor)
- COX5B (cytochrome c oxidase subunit 5B)
- COX6B1 (cytochrome c oxidase subunit 6B1)
- DLK1 (delta like non-canonical Notch ligand 1)
- DUT (deoxyuridine triphosphatase)
- FABP5 (fatty acid binding protein 5)
- FCER1A (Fc epsilon receptor Ia)
- FEN1 (flap structure-specific endonuclease 1)
- GINS1 (GINS complex subunit 1)
- GINS2 (GINS complex subunit 2)
- GNAS (GNAS complex locus)
- GRWD1 (glutamate rich WD repeat containing 1)
- GSTM3 (glutathione S-transferase mu 3)
- H2AX (H2A.X variant histone)
- HAT1 (histone acetyltransferase 1)
- HPGD (15-hydroxyprostaglandin dehydrogenase)
- HSD17B2 (hydroxysteroid 17-beta dehydrogenase 2)
- ICMT (isoprenylcysteine carboxyl methyltransferase)
- IMPA2 (inositol monophosphatase 2)
- ITGAE (integrin subunit alpha E)
- KANK2 (KN motif and ankyrin repeat domains 2)
- LIG1 (DNA ligase 1)
- MCM2 (minichromosome maintenance complex component 2)
- MCM3 (minichromosome maintenance complex component 3)
- MCM4 (minichromosome maintenance complex component 4)
- MCM5 (minichromosome maintenance complex component 5)
- MCM6 (minichromosome maintenance complex component 6)
- MYBPC1 (myosin binding protein C1)
- MYCBP (MYC binding protein)
- NDUFA2 (NADH:ubiquinone oxidoreductase subunit A2)
- NPY1R (neuropeptide Y receptor Y1)
- NT5DC2 (5'-nucleotidase domain containing 2)
- PCLAF (PCNA clamp associated factor)
- PI3 (peptidase inhibitor 3)
- PLBD1 (phospholipase B domain containing 1)
- POLE2 (DNA polymerase epsilon 2, accessory subunit)
- POLR2I (RNA polymerase II subunit I)
- POLR2L (RNA polymerase II, I and III subunit L)
- PPIF (peptidylprolyl isomerase F)
- PROM1 (prominin 1)
- RNASEH2A (ribonuclease H2 subunit A)
- RRM2 (ribonucleotide reductase regulatory subunit M2)
- S100A7 (S100 calcium binding protein A7)
- S100A8 (S100 calcium binding protein A8)
- SELENOW (selenoprotein W)
- SNRNP25 (small nuclear ribonucleoprotein U11/U12 subunit 25)
- SPINK5 (serine peptidase inhibitor Kazal type 5)
- STMN1 (stathmin 1)
- TFDP1 (transcription factor Dp-1)
- TIMM8B (translocase of inner mitochondrial membrane 8 homolog B)
- TMEM109 (transmembrane protein 109)
- TUBA1A (tubulin alpha 1a)
- TUBB (tubulin beta class I)
- TYRP1 (tyrosinase related protein 1)
- UBL5 (ubiquitin like 5)
- ZWINT (ZW10 interacting kinetochore protein)

Gene list: BRD-K46531780_Methyl benzethonium chloride_MCF7_24.0_h_10.0_um
